Gene set: A549 FLLL32 10UM 72H
Species: Homo sapiens
Database: Enrichr library Sciplex Drug Perturbation Signatures 2025
Set type: genes differentially expressed after treatment with a drug or compound
Resource: https://jaspar.elixir.no/

Up-regulated or higher (499):
ABCC1, ABCC3, ABCC4, ABHD12, ABLIM1, ABR, ACACB, ACAD10, ACBD6, ACVR1, ADAM10, AFDN, AFF1, AFF4, AGFG1, AGO3, AHI1, AK1, AKAP12, AKIRIN1, AKT3, ALCAM, ANK3, ANKRD17, ANKRD28,
AP1S3, AP2B1, AREG, ARFGEF1, ARFGEF3, ARHGAP26, ARHGAP5, ARHGEF28, ARL8B, ARPC2, ASH1L, ASPHD1, ASXL2, ATL2, ATP2A2, ATP2B1, ATP6V1D, ATP8B1, ATXN2, AUTS2, AVEN, B3GALNT2, BABAM2, BAIAP2L1, BCAS3,
BCL2L1, BCL3, BCLAF1, BICC1, BIRC6, BMERB1, BMPR1A, BRAF, BTBD7, C1GALT1, CAMKK1, CAMSAP2, CAMTA1, CANX, CARS2, CCDC91, CCDC92, CCM2, CDYL, CEP290, CHKA, CLASP2, CNNM2, CNOT10, CNOT11,
CNST, CNTLN, CNTNAP3, CNTNAP3B, COL4A5, COMMD1, CPEB2, CPEB4, CPNE8, CRACD, CREB1, CRIM1, CRK, CRY1, CSDE1, CSNK1A1, CSNK1D, CTBP2, CTSD, CUL3, CUL5, CYB5B, CYFIP1, CYP20A1, DCP1A,
DDHD1, DDX42, DENND4A, DENND4C, DERL1, DHRS3, DHX57, DHX9, DIP2C, DKK1, DNAH14, DNAJC7, DOCK5, DOCK7, DOCK9, DPEP2, DPY19L1, DSCAM, DUSP16, DYNC1H1, DYRK1A, EDARADD, EEPD1, EFNA5, EFTUD2,
EGFR, EGLN1, EHBP1, EIF3A, EIF4E, ELL2, ELOF1, EML4, ENAH, EP400, EPB41, EPS8, ERC1, ERC2, ERLEC1, ERN1, ESYT2, ETNK1, EVA1C, EXT1, FAF2, FAM107B, FBXO16, FGD6, FHIT,
FILIP1, FMNL2, FMNL3, FNDC3B, FUBP3, FUS, FXYD2, G3BP1, GALNT10, GBE1, GCN1, GDNF, GFPT1, GGA2, GGNBP2, GGT1, GIGYF2, GLCE, GNAI1, GNB1, GOLGA3, GOLGA4, GOLGB1, GOLPH3, GPCPD1,
HERC2, HGD, HM13, HMGCS1, HNRNPC, IBTK, IGFBP3, IGSF11, IL6R, INO80, INSR, IPO9, IRAK2, IRS2, ITCH, ITGA2, ITGAV, ITGB5, JARID2, JMJD1C, KANK1, KCMF1, KCTD1, KDM2A, KDM3B,
KDM4C, KLF13, KMT5B, KRT19, LAMA5, LAMB1, LARP1B, LARP4, LASP1, LCOR, LEPROTL1, LGR4, LHFPL2, LITAF, LMBR1, LPGAT1, LRBA, LRCH1, LRMDA, LRP1B, LRP8, LRPPRC, LRRK2, LSM14A, LUC7L,
LUC7L3, LURAP1L, MACROH2A1, MAGI2, MAN1A2, MAP1B, MAP3K1, MAP4, MAP4K4, MAPK8, MARCHF7, MAST2, MCU, MDM2, MEF2A, MFHAS1, MGRN1, MIB1, MNAT1, MON2, MSRB3, MTCL1, MTHFD1L, MTMR1, MTMR10,
MTUS1, MUC5B, MYO1B, MYO1D, MYO1E, MYO6, MYO9A, N4BP2L2, NAA15, NAP1L1, NDEL1, NEDD9, NELFCD, NFAT5, NFKB1, NFX1, NHSL1, NOSTRIN, NOVA1, NR1D2, NR3C1, NRAS, NRCAM, NRG1, NRP1,
NSD1, NSMAF, NTN4, NUFIP2, NVL, OLFM2, OPA3, OPHN1, ORAI2, OSBPL9, PABPC1, PAFAH1B1, PAIP2, PAPPA, PAPSS2, PBRM1, PCBP2, PCCA, PCED1B, PCMT1, PCNX2, PDE8A, PDE8B, PDGFD, PDK4,
PER2, PHACTR4, PHYKPL, PIK3C2A, PIK3CB, PIP4K2A, PIR, PITPNB, PLA2G4A, PLCB1, PLD5, PLEKHH2, PLS3, PMEPA1, PNISR, POM121C, PON2, POU2F1, PPM1B, PPP4R3A, PPP6R2, PRDM5, PRG2, PRKCA, PRKCE,
PRKCI, PRMT3, PRTG, PSEN1, PTBP3, PTEN, PTGS2, PTPN12, PTPN2, PTPRF, PTPRM, R3HDM1, RAB1A, RAB27B, RAB2A, RAB3B, RAB6A, RAI14, RALGAPA1, RANBP17, RASEF, RASSF3, RBFOX3, RBM33, RBM39,
RBM6, RCN1, REEP3, REEP5, RELB, RGS17, RHEB, RHOBTB1, RHOQ, RHPN2, RIMKLB, RNF115, RNF130, RNF145, RNF19A, ROBO1, RORA, RPL12, RPL22, RPS29, RPS9, RPTOR, RSBN1L, RTN3, SAMD4A,
SCGB2B2, SCRN1, SEC11A, SECISBP2, SELENOF, SEMA3B, SEMA3C, SENP6, SEPTIN9, SETBP1, SH3D19, SH3RF1, SIK2, SIPA1L3, SKIL, SLC19A2, SLC20A2, SLC23A1, SMAD6, SMG5, SMOC1, SMURF1, SNAP25, SND1, SNRNP200,
SNRNP70, SNX4, SPAG9, SPRED1, SQSTM1, SRPK1, SRSF4, SSH1, ST3GAL1, STRN3, STT3B, STX16, STX3, SUSD1, SWAP70, SYNRG, TACC1, TACC2, TANC2, TANK, TAOK3, TASOR2, TBC1D32, TBC1D8, TCP11L1,
TET3, TFPI, TGFBR2, THRAP3, THSD4, TIMM17A, TJP1, TJP3, TMBIM6, TMC5, TMED10, TMEM117, TMEM156, TMEM165, TMEM168, TMEM39A, TMOD3, TMSB10, TNFRSF10A, TNFRSF10D, TNPO3, TNRC18, TOGARAM1, TP63, TPT1,
TRAPPC9, TRIM44, TRIO, TRPC4AP, TSC22D1, TSEN2, TSG101, TSPAN3, TTC28, TTC3, TXNL1, UACA, UBE2D2, UBE2E1, UBE2G1, UBE2I, UBE2Z, UBE4B, UBR2, UBR4, UIMC1, UNKL, USP3, USP8, UTY,
VEZT, VPS13B, VPS35L, VPS54, WASHC5, WDFY3, WDR35, WSB1, WWP2, XPR1, YAF2, YAP1, YBX3, YWHAG, ZBTB20, ZCCHC2, ZFAND3, ZMYM2, ZMYND11, ZNF337, ZNF33A, ZNF592, ZNRF3, ZZEF1

Down-regulated or lower (500):
AARS1, ABCC2, ABHD18, ABHD2, ABL1, ABTB3, ACACA, ACBD5, ACLY, ACOD1, ACSL3, ACSL4, ACTN4, AFG2A, AGR2, AHNAK2, AK3, AKAP10, AKAP13, AKR1B10, AKR1C1, AKR1C2, AKR1C3, ALDH1A1, ALDH3A1,
ANAPC10, ANAPC11, ANKFY1, ANKRD11, ANKRD26, ANP32A, ANP32B, ANXA1, ANXA2, AOPEP, AP2S1, AP3B1, ARHGAP11B, ARHGAP18, ARID2, ARL15, ASPH, ASPM, ATAD2, ATE1, ATG7, ATP1B1, ATRAID, ATRX, AVPI1,
BASP1, BOD1L1, BRCA1, BRD3, BRD7, BRIP1, BSG, BTAF1, C2CD3, C5, CA12, CACNA2D1, CALM2, CAMKMT, CAND1, CAPNS1, CARD8, CATSPERB, CAVIN1, CCAR1, CCDC12, CCDC47, CCDC88A, CCND1, CCNK,
CCNY, CCT2, CD151, CD81, CDC27, CDC42EP4, CDK5RAP2, CDK7, CEACAM6, CENPE, CENPF, CENPP, CEP128, CEP250, CERS6, CHCHD3, CHD7, CHD8, CHIC1, CHST11, CKAP5, CLIP1, CLMN, CLN6, CLPTM1,
CLSTN1, CLU, CMIP, CNTN1, COG4, COP1, COX5A, COX8A, CPLX2, CS, CTCF, CYP24A1, DAPK1, DDX27, DDX56, DEAF1, DEPDC1B, DHDDS, DIAPH3, DIS3L2, DLG5, DMXL2, DNAAF9, DNAJB14, DNASE1,
DNM1, DNMT1, DOCK4, DROSHA, ECT2, EDF1, EIF3K, EIF4G1, EIF4G2, EIF5AL1, ELP4, ENO1, EPB41L1, EPHA2, EPHX1, EPN2, ERRFI1, ETV6, EXOC6B, EZH2, FADS2, FAF1, FAM168A, FAM76B, FANCI,
FAT1, FBH1, FBXL20, FBXL5, FBXO17, FBXW8, FCGBP, FCHO2, FCHSD2, FDFT1, FDPS, FER, FGF13, FIGN, FLNA, FLNB, FLOT1, FN1, FOXP1, FRK, FTL, FUT8, G6PC3, GALK2, GANAB,
GAPDH, GCLM, GEN1, GINS4, GIPC1, GLIS3, GMCL1, GNAS, GNPTAB, GPC6, GPR135, GPRC5A, GPS1, GPX2, GRB2, GSPT1, GSTO1, GSTP1, GULP1, H2AC6, H2AZ2, HDAC8, HEATR1, HIF1A, HJURP,
HNRNPUL1, HSD17B12, HSP90AA1, HSP90AB1, HSP90B1, HSPG2, IFNAR1, IGF2BP1, IGF2BP3, IL6ST, INTS10, INVS, ITGA3, ITGB1, ITSN2, JUP, KANSL1, KIAA1958, KIF11, KIF14, KIF23, KLF5, KMT2A, KNL1, KNTC1,
KPNB1, KRT18, KRT7, KRT8, KRT81, LARGE1, LPIN1, LPP, LRIF1, LRP6, LRPAP1, LTAP1, MACROD2, MAP2K5, MAP3K10, MAP3K13, MAP3K20, MAPKAP1, MARF1, MARK3, MBD4, MEGF9, MELK, METTL2B, MGAT5,
MGST1, MIS18BP1, MKI67, MLLT3, MPHOSPH9, MPRIP, MRPS34, MRTFA, MSH2, MSI2, MSRA, MTDH, MTG2, MTPN, MUSK, MYADM, MYL6, MYO10, MYOF, NBEAL1, NCAPD2, NCOR1, NEDD1, NEDD4, NEIL3,
NELFA, NEMP1, NENF, NF1, NFE2L1, NFE2L2, NFIA, NME7, NOTCH3, NQO1, NR2F2, NRDC, NSD3, NUCKS1, NUP107, NUP153, NUP155, NUP160, OGDH, P3H4, P4HB, PARD3, PARD3B, PARK7, PBX3,
PCDH9, PCDHGA5, PCGF6, PCYOX1, PDE10A, PDE3A, PDE4B, PDE4D, PDIA3, PDIA6, PFN1, PGRMC1, PHGDH, PHIP, PHRF1, PIGU, PIK3R4, PIP4K2B, PKM, PKP4, PLCE1, PLEKHA6, PLOD2, PLPP1, PM20D1,
POLG2, POLK, PPCDC, PPP1R10, PPP2R5E, PPP6R3, PRAG1, PRKDC, PROC, PRPF8, PRRC2B, PRRC2C, PRSS23, PSMB7, PTDSS1, PTGES3, PTP4A2, R3HDM2, RAB11FIP3, RABAC1, RAD51B, RAPGEF1, RASAL2, RBMS2, RFX7,
RGS3, RHOF, RICTOR, RNASE1, RNASEH1, RPL19, RPL30, RPL8, RPLP1, RPLP2, RPN2, RPS12, RPS6, RPSA, RSF1, RSPO3, RSRC1, RSRC2, RTN4, S100A10, S100A4, S100A6, SACS, SCAI, SCARA5,
SCD, SCLT1, SDCCAG8, SEPTIN7, SERINC1, SERPINA2, SERPINE1, SF3B1, SFXN1, SH2D3A, SH3PXD2A, SIAH1, SIPA1L1, SLC12A2, SLC15A4, SLC1A5, SLC22A23, SLC2A1, SLC31A1, SLC35B4, SLC38A12, SLC38A2, SLC39A14, SLC3A2, SLC7A11,
SLC7A5, SLTM, SLX4IP, SMAD3, SMIM44, SNRPB, SNX29, SPATS2, SPC25, SPIDR, SPINT2, SPIRE1, SPRED2, SPSB1, SPTBN1, SREBF1, SSH2, STIL, STX8, STYXL1, SYNCRIP, SYT1, TAF15, TAGLN2, TALDO1,
TBC1D4, TBC1D5, TCF25, TEAD1, TGM2, TGOLN2, THADA, THOC2, THSD7A, TIMP2, TKT, TLK2, TLN1, TMCC1, TMED3, TMPO, TMTC2, TMTC3, TNS3, TOP2A, TOP6BL, TOR1AIP2, TPD52, TPI1, TPM2,
TPM3, TPM4, TPR, TPX2, TRAPPC12, TRIM37, TSPAN15, TUBA1B, TUBB, TUFM, TXN2, TXNRD1, UBC, UBE2B, UBE2K, UBE2S, UBL4A, UBTF, UGDH, ULK2, UNC13B, UNK, URI1, USH1C, USP42,
USP9Y, VCL, VDAC3, VGLL4, VKORC1L1, VMP1, VPS72, VSIG10, VTI1A, WDR62, WWC2, WWOX, WWTR1, XPO1, XRCC5, YWHAB, YWHAE, ZBTB38, ZC3HAV1, ZCCHC7, ZCCHC8, ZFHX3, ZMYND8, ZNF518A, ZRANB3
